Organism: Homo sapiens
Source: Harmonizome dataset CMAP Signatures of Differentially Expressed Genes for Small Molecules
Set type: small molecule perturbation
Association: gene-small molecule associations by differential expression of gene following small molecule perturbation
Measurement: gene expression by microarray

Increased expression (99):
ABLIM3 ACOT11 ADD2 AGXT AMFR ARHGAP19 CACNA1I CASP3 CCHCR1 CD34 CIAO1 CYB5R3 DAPK1 DAXX DENND3 DNAJC24 DST E2F3 EEF1E1 EFEMP2 ERP44 EVPL FAM114A2 FHL1 FSCN3
GLS2 GM2A GNA14 GP2 GPATCH4 GSTCD HIPK2 HTR4 IRF7 ITGA2 JADE3 JRKL KLF15 KLHL35 KLK5 KPNB1 LARS1 LUZP1 LZTFL1 MEFV METAP2 MTERF4 MTMR2 MYL10 NGLY1
NLRX1 NPTX1 NPTXR NXPH3 OPRPN OR10H3 OR6A2 OSTM1 PDE4DIP PIGZ PLAU PLEKHA1 PRDM14 RBM5 RDH8 RGS11 RPL37A RPLP2 RPS11 RRBP1 RRH SEC14L5 SEC24D SLC28A2 SLC6A4
SNAPC4 SND1-IT1 SRSF11 SYT12 SYT2 TAF1 TAS2R1 TENT5C TGM2 TIMM10B TMEM51 TP53I11 TPT1 TRPM3 TULP2 TVP23B UTP25 VAC14 WDR48 WIPF1 ZKSCAN4 ZNF287 ZNF318 ZSWIM1

Decreased expression (100):
- PAX1 (paired box 1)
- OCLN (occludin)
- NOX5 (NADPH oxidase 5)
- PECR (peroxisomal trans-2-enoyl-CoA reductase)
- UNC93B1 (unc-93B1 regulator of TLR signaling)
- RAB4B (RAB4B, member RAS oncogene family)
- PMEL (premelanosome protein)
- DNAJB2 (DnaJ heat shock protein family (Hsp40) member B2)
- HGSNAT (heparan-alpha-glucosaminide N-acetyltransferase)
- ADCYAP1R1 (ADCYAP receptor type I)
- CD79A (CD79a molecule)
- MTARC1 (mitochondrial amidoxime reducing component 1)
- ARPIN (actin related protein 2/3 complex inhibitor)
- SLC6A3 (solute carrier family 6 member 3)
- AATF (apoptosis antagonizing transcription factor)
- RGP1 (RGP1 partner of RAB6A GEF complex)
- KLHL28 (kelch like family member 28)
- GSTT1 (glutathione S-transferase theta 1)
- CORO7 (coronin 7)
- CNKSR1 (connector enhancer of kinase suppressor of Ras 1)
- AP4M1 (adaptor related protein complex 4 subunit mu 1)
- EPHA4 (EPH receptor A4)
- DGCR5 (DiGeorge syndrome critical region gene 5)
- CDR2L (cerebellar degeneration related protein 2 like)
- APOBEC1 (apolipoprotein B mRNA editing enzyme catalytic subunit 1)
- GATB (glutamyl-tRNA amidotransferase subunit B)
- NUDT18 (nudix hydrolase 18)
- CDH3 (cadherin 3)
- COQ4 (coenzyme Q4)
- TINAGL1 (tubulointerstitial nephritis antigen like 1)
- CRYAA (crystallin alpha A)
- PYCR3 (pyrroline-5-carboxylate reductase 3)
- ATP1B2 (ATPase Na+/K+ transporting subunit beta 2)
- GJA5 (gap junction protein alpha 5)
- MFAP2 (microfibril associated protein 2)
- MAPK10 (mitogen-activated protein kinase 10)
- ZNF446 (zinc finger protein 446)
- PLA2G3 (phospholipase A2 group III)
- KCTD17 (potassium channel tetramerization domain containing 17)
- S100A4 (S100 calcium binding protein A4)
- RNF187 (ring finger protein 187)
- TIMP2 (TIMP metallopeptidase inhibitor 2)
- CLDN15 (claudin 15)
- ADAM23 (ADAM metallopeptidase domain 23)
- TAS2R4 (taste 2 receptor member 4)
- GJB1 (gap junction protein beta 1)
- DRP2 (dystrophin related protein 2)
- POGLUT1 (protein O-glucosyltransferase 1)
- CA9 (carbonic anhydrase 9)
- MAB21L4 (mab-21 like 4)
- DGAT1 (diacylglycerol O-acyltransferase 1)
- GNG13 (G protein subunit gamma 13)
- H2AC14 (H2A clustered histone 14)
- MPPED1 (metallophosphoesterase domain containing 1)
- PAIP2B (poly(A) binding protein interacting protein 2B)
- IL12RB1 (interleukin 12 receptor subunit beta 1)
- CNGB3 (cyclic nucleotide gated channel subunit beta 3)
- SRPK3 (SRSF protein kinase 3)
- TRIM8 (tripartite motif containing 8)
- FGL1 (fibrinogen like 1)
- CAV3 (caveolin 3)
- DYRK4 (dual specificity tyrosine phosphorylation regulated kinase 4)
- HIVEP3 (HIVEP zinc finger 3)
- FRS2 (fibroblast growth factor receptor substrate 2)
- ECM1 (extracellular matrix protein 1)
- RBM47 (RNA binding motif protein 47)
- SGCE (sarcoglycan epsilon)
- TRAPPC14 (trafficking protein particle complex subunit 14)
- OMG (oligodendrocyte myelin glycoprotein)
- TMEM209 (transmembrane protein 209)
- RSPH6A (radial spoke head 6 homolog A)
- ACBD4 (acyl-CoA binding domain containing 4)
- BAHCC1 (BAH domain and coiled-coil containing 1)
- ZFHX2 (zinc finger homeobox 2)
- MFSD12 (major facilitator superfamily domain containing 12)
- CBX2 (chromobox 2)
- STARD8 (StAR related lipid transfer domain containing 8)
- ANKFY1 (ankyrin repeat and FYVE domain containing 1)
- ALOX12P2 (arachidonate 12-lipoxygenase pseudogene 2)
- ALDH2 (aldehyde dehydrogenase 2 family member)
- COPZ2 (coat protein complex I subunit zeta 2)
- EFNA1 (ephrin A1)
- QTRT1 (queuine tRNA-ribosyltransferase catalytic subunit 1)
- MTG1 (mitochondrial ribosome associated GTPase 1)
- TCEA2 (transcription elongation factor A2)
- GINS4 (GINS complex subunit 4)
- GPR21 (G protein-coupled receptor 21)
- SUSD4 (sushi domain containing 4)
- IL19 (interleukin 19)
- BIK (BCL2 interacting killer)
- CTC1 (CST telomere replication complex component 1)
- ABHD18 (abhydrolase domain containing 18)
- CBX8 (chromobox 8)
- POU5F1B (POU class 5 homeobox 1B)
- KDM8 (lysine demethylase 8 (putative))
- RABGEF1 (RAB guanine nucleotide exchange factor 1)
- GUSBP3 (GUSB pseudogene 3)
- OR7E47P (olfactory receptor family 7 subfamily E member 47 pseudogene)
- ERN2 (endoplasmic reticulum to nucleus signaling 2)
- ADCYAP1 (adenylate cyclase activating polypeptide 1)

Set: genistein-638
